Set: BRD-K34968258_-666_HEPG2_6.0_h_10.0_um
Species: Homo sapiens
Database: Harmonizome dataset LINCS L1000 CMAP Signatures of Differentially Expressed Genes for Small Molecules
Set type: small molecule perturbation
Association: gene-small molecule associations by differential expression of gene following small molecule perturbation
Measurement: gene expression by L1000 assay

Increased expression (113):
- 1060P11.3
- MT1G (metallothionein 1G)
- SERPINA3 (serpin family A member 3)
- FOSL1 (FOS like 1, AP-1 transcription factor subunit)
- IL6 (interleukin 6)
- SLC2A3 (solute carrier family 2 member 3)
- NR4A2 (nuclear receptor subfamily 4 group A member 2)
- UPP1 (uridine phosphorylase 1)
- KRT14 (keratin 14)
- RAP1GAP2 (RAP1 GTPase activating protein 2)
- RND3 (Rho family GTPase 3)
- HLA-DQB1 (major histocompatibility complex, class II, DQ beta 1)
- AKAP12 (A-kinase anchoring protein 12)
- MCCC1 (methylcrotonyl-CoA carboxylase subunit 1)
- ATF3 (activating transcription factor 3)
- SMAD3 (SMAD family member 3)
- JAG1 (jagged canonical Notch ligand 1)
- SGK1 (serum/glucocorticoid regulated kinase 1)
- PSMD2 (proteasome 26S subunit ubiquitin receptor, non-ATPase 2)
- SERPINB1 (serpin family B member 1)
- MT1M (metallothionein 1M)
- HBB (hemoglobin subunit beta)
- SERPINE1 (serpin family E member 1)
- ELN (elastin)
- TMEM158 (transmembrane protein 158)
- HES1 (hes family bHLH transcription factor 1)
- MT1F (metallothionein 1F)
- ADM (adrenomedullin)
- FOLR1 (folate receptor alpha)
- EDN1 (endothelin 1)
- G0S2 (G0/G1 switch 2)
- PHLDA1 (pleckstrin homology like domain family A member 1)
- APOLD1 (apolipoprotein L domain containing 1)
- AREG (amphiregulin)
- RGS5 (regulator of G protein signaling 5)
- EREG (epiregulin)
- MYC (MYC proto-oncogene, bHLH transcription factor)
- DUSP6 (dual specificity phosphatase 6)
- CEACAM6 (CEA cell adhesion molecule 6)
- BEX4 (brain expressed X-linked 4)
- NR4A1 (nuclear receptor subfamily 4 group A member 1)
- MPZL2 (myelin protein zero like 2)
- CCN5 (cellular communication network factor 5)
- CDH5 (cadherin 5)
- EMP1 (epithelial membrane protein 1)
- SPARCL1 (SPARC like 1)
- ALDH1A3 (aldehyde dehydrogenase 1 family member A3)
- RGCC (regulator of cell cycle)
- PLBD1 (phospholipase B domain containing 1)
- MT1E (metallothionein 1E)
- EGR1 (early growth response 1)
- AQP1 (aquaporin 1 (Colton blood group))
- ADGRF5 (adhesion G protein-coupled receptor F5)
- MCAM (melanoma cell adhesion molecule)
- CCN2 (cellular communication network factor 2)
- TCF4 (transcription factor 4)
- MECOM (MDS1 and EVI1 complex locus)
- NOTCH1 (notch receptor 1)
- PER1 (period circadian regulator 1)
- AQP3 (aquaporin 3 (Gill blood group))
- FHL2 (four and a half LIM domains 2)
- PDE4B (phosphodiesterase 4B)
- MAFF (MAF bZIP transcription factor F)
- SPRY1 (sprouty RTK signaling antagonist 1)
- IER3 (immediate early response 3)
- TSC22D1 (TSC22 domain family member 1)
- EGR3 (early growth response 3)
- TACC2 (transforming acidic coiled-coil containing protein 2)
- ELF3 (E74 like ETS transcription factor 3)
- TRIB1 (tribbles pseudokinase 1)
- FABP7 (fatty acid binding protein 7)
- ARMCX1 (armadillo repeat containing X-linked 1)
- FOSB (FosB proto-oncogene, AP-1 transcription factor subunit)
- TFRC (transferrin receptor)
- F2RL1 (F2R like trypsin receptor 1)
- POSTN (periostin)
- ACKR3 (atypical chemokine receptor 3)
- CDKN1A (cyclin dependent kinase inhibitor 1A)
- ADAMTS1 (ADAM metallopeptidase with thrombospondin type 1 motif 1)
- FBLN2 (fibulin 2)
- GEM (GTP binding protein overexpressed in skeletal muscle)
- KRT23 (keratin 23)
- FAM131A (family with sequence similarity 131 member A)
- RB1CC1 (RB1 inducible coiled-coil 1)
- CITED2 (Cbp/p300 interacting transactivator with ED-rich tail 2)
- PPP1R15A (protein phosphatase 1 regulatory subunit 15A)
- ETV5 (ETS variant transcription factor 5)
- LPP (LIM domain containing preferred translocation partner in lipoma)
- MT1HL1 (metallothionein 1H like 1)
- VWF (von Willebrand factor)
- SQSTM1 (sequestosome 1)
- PLAU (plasminogen activator, urokinase)
- CHIC2 (cysteine rich hydrophobic domain 2)
- MYH11 (myosin heavy chain 11)
- KLHL24 (kelch like family member 24)
- SEC14L1 (SEC14 like lipid binding 1)
- CD9 (CD9 molecule)
- TFPI (tissue factor pathway inhibitor)
- MT1H (metallothionein 1H)
- CLEC2B (C-type lectin domain family 2 member B)
- BCL6 (BCL6 transcription repressor)
- SCGB1A1 (secretoglobin family 1A member 1)
- S100A8 (S100 calcium binding protein A8)
- CHI3L1 (chitinase 3 like 1)
- DLC1 (DLC1 Rho GTPase activating protein)
- ZFP36 (ZFP36 zinc finger CCCH-type)
- FOSL2 (FOS like 2, AP-1 transcription factor subunit)
- SMAGP (small cell adhesion glycoprotein)
- MT1X (metallothionein 1X)
- ITGA5 (integrin subunit alpha 5)
- TIAM1 (TIAM Rac1 associated GEF 1)
- HLA-DQA1 (major histocompatibility complex, class II, DQ alpha 1)
- PECAM1 (platelet and endothelial cell adhesion molecule 1)

Decreased expression (64):
- SLC27A2 (solute carrier family 27 member 2)
- GASK1B (golgi associated kinase 1B)
- KHDC4 (KH domain containing 4, pre-mRNA splicing factor)
- DDX17 (DEAD-box helicase 17)
- FASTKD5 (FASTK mitochondrial RNA regulator 5)
- FUBP1 (far upstream element binding protein 1)
- MAGEA3 (MAGE family member A3)
- TOX3 (TOX high mobility group box family member 3)
- CRIP1 (cysteine rich protein 1)
- SLC7A11 (solute carrier family 7 member 11)
- FAM111A (FAM111 trypsin like peptidase A)
- RNASET2 (ribonuclease T2)
- CPS1 (carbamoyl-phosphate synthase 1)
- MACIR (macrophage immunometabolism regulator)
- BIRC5 (baculoviral IAP repeat containing 5)
- ME1 (malic enzyme 1)
- PXMP2 (peroxisomal membrane protein 2)
- TFF3 (trefoil factor 3)
- DAPK1 (death associated protein kinase 1)
- TCN1 (transcobalamin 1)
- C6orf62 (chromosome 6 open reading frame 62)
- MLPH (melanophilin)
- RPL27A (ribosomal protein L27a)
- WT1 (WT1 transcription factor)
- LONP2 (lon peptidase 2, peroxisomal)
- MAGEA12 (MAGE family member A12)
- GPER1 (G protein-coupled estrogen receptor 1)
- ZC3HAV1 (zinc finger CCCH-type containing, antiviral 1)
- ELP1 (elongator acetyltransferase complex subunit 1)
- TMED2 (transmembrane p24 trafficking protein 2)
- KIF20A (kinesin family member 20A)
- EPHA3 (EPH receptor A3)
- POLE2 (DNA polymerase epsilon 2, accessory subunit)
- ZNF586 (zinc finger protein 586)
- PRKCA (protein kinase C alpha)
- SORD (sorbitol dehydrogenase)
- CCNF (cyclin F)
- RSRP1 (arginine and serine rich protein 1)
- MAGEA6 (MAGE family member A6)
- INPP4B (inositol polyphosphate-4-phosphatase type II B)
- METTL3 (methyltransferase 3, N6-adenosine-methyltransferase complex catalytic subunit)
- PTP4A2 (protein tyrosine phosphatase 4A2)
- LGALS3BP (galectin 3 binding protein)
- LUC7L3 (LUC7 like 3 pre-mRNA splicing factor)
- LAMP1 (lysosome associated membrane protein 1)
- PLK1 (polo like kinase 1)
- BASP1 (brain abundant membrane attached signal protein 1)
- TLR4 (toll like receptor 4)
- LBH (LBH regulator of Wnt signaling pathway)
- TFF1 (trefoil factor 1)
- RXRA (retinoid X receptor alpha)
- SRSF1 (serine and arginine rich splicing factor 1)
- CSAD (cysteine sulfinic acid decarboxylase)
- ATF5 (activating transcription factor 5)
- SRC (SRC proto-oncogene, non-receptor tyrosine kinase)
- MSH6 (mutS homolog 6)
- FYB1 (FYN binding protein 1)
- SKP2 (S-phase kinase associated protein 2)
- HSPA1A (heat shock protein family A (Hsp70) member 1A)
- RTN3 (reticulon 3)
- TPBG (trophoblast glycoprotein)
- RPS11 (ribosomal protein S11)
- AMIGO2 (adhesion molecule with Ig like domain 2)
- CDKN3 (cyclin dependent kinase inhibitor 3)
